CPC011 PC3 6H-topotecan hcl-10.0
Homo sapiens, Enrichr library LINCS L1000 Chem Pert

Set type: genes differentially expressed after treatment with a drug or compound
Resource: https://clue.io/

Up-regulated or higher (124):
- ARHGAP33 (Rho GTPase activating protein 33)
- ITGB3 (integrin subunit beta 3)
- APOE (apolipoprotein E)
- PHC1 (polyhomeotic homolog 1)
- NOTCH2 (notch receptor 2)
- C11orf71 (chromosome 11 open reading frame 71)
- DNAH6 (dynein axonemal heavy chain 6)
- PPP2R5D (protein phosphatase 2 regulatory subunit B'delta)
- AP1M2 (adaptor related protein complex 1 subunit mu 2)
- ID4 (inhibitor of DNA binding 4)
- IER3IP1 (immediate early response 3 interacting protein 1)
- ITGB4 (integrin subunit beta 4)
- GTF2E2 (general transcription factor IIE subunit 2)
- EMC7 (ER membrane protein complex subunit 7)
- APOC4 (apolipoprotein C4)
- FBXL8 (F-box and leucine rich repeat protein 8)
- WIPI1 (WD repeat domain, phosphoinositide interacting 1)
- DOCK6 (dedicator of cytokinesis 6)
- ADA (adenosine deaminase)
- LIMCH1 (LIM and calponin homology domains 1)
- TMEM97 (transmembrane protein 97)
- NR4A3 (nuclear receptor subfamily 4 group A member 3)
- GYG1 (glycogenin 1)
- PTPRF (protein tyrosine phosphatase receptor type F)
- ECEL1 (endothelin converting enzyme like 1)
- CDC14A (cell division cycle 14A)
- CALHM2 (calcium homeostasis modulator family member 2)
- CNOT8 (CCR4-NOT transcription complex subunit 8)
- PRKACA (protein kinase cAMP-activated catalytic subunit alpha)
- LMF2 (lipase maturation factor 2)
- LAP3 (leucine aminopeptidase 3)
- EID1 (EP300 interacting inhibitor of differentiation 1)
- ADCY9 (adenylate cyclase 9)
- EIF5A (eukaryotic translation initiation factor 5A)
- RETREG2 (reticulophagy regulator family member 2)
- DYNC1LI2 (dynein cytoplasmic 1 light intermediate chain 2)
- TGM2 (transglutaminase 2)
- AP2S1 (adaptor related protein complex 2 subunit sigma 1)
- RADX (RPA1 related single stranded DNA binding protein, X-linked)
- GLP2R (glucagon like peptide 2 receptor)
- KRT12 (keratin 12)
- ABCB6 (ATP binding cassette subfamily B member 6 (LAN blood group))
- DNASE2 (deoxyribonuclease 2, lysosomal)
- PTGDR (prostaglandin D2 receptor)
- H2AZ1 (H2A.Z variant histone 1)
- CCND2 (cyclin D2)
- ADCK2 (aarF domain containing kinase 2)
- PPIB (peptidylprolyl isomerase B)
- CD44 (CD44 molecule (IN blood group))
- NRG1 (neuregulin 1)
- AGRN (agrin)
- ATP6V0A1 (ATPase H+ transporting V0 subunit a1)
- ITGA6 (integrin subunit alpha 6)
- CARTPT (CART prepropeptide)
- COX7C (cytochrome c oxidase subunit 7C)
- AGPAT1 (1-acylglycerol-3-phosphate O-acyltransferase 1)
- CASP1 (caspase 1)
- APOA1 (apolipoprotein A1)
- CBLL1 (Cbl proto-oncogene like 1)
- C6orf62 (chromosome 6 open reading frame 62)
- DR1 (down-regulator of transcription 1)
- BBIP1 (BBSome interacting protein 1)
- HTR5A (5-hydroxytryptamine receptor 5A)
- HBB (hemoglobin subunit beta)
- PLCB3 (phospholipase C beta 3)
- IFI44L (interferon induced protein 44 like)
- GALNT1 (polypeptide N-acetylgalactosaminyltransferase 1)
- PHKB (phosphorylase kinase regulatory subunit beta)
- ITGA5 (integrin subunit alpha 5)
- CAPN9 (calpain 9)
- NR2F6 (nuclear receptor subfamily 2 group F member 6)
- NOS2 (nitric oxide synthase 2)
- CDK19 (cyclin dependent kinase 19)
- ERG28 (ergosterol biosynthesis 28 homolog)
- RPS6 (ribosomal protein S6)
- CD4 (CD4 molecule)
- RSRP1 (arginine and serine rich protein 1)
- VCAN (versican)
- RRN3 (RNA polymerase I transcription factor RRN3)
- SDHAF3 (succinate dehydrogenase complex assembly factor 3)
- PRCP (prolylcarboxypeptidase)
- CAST (calpastatin)
- IL22RA1 (interleukin 22 receptor subunit alpha 1)
- APBB2 (amyloid beta precursor protein binding family B member 2)
- AQP4 (aquaporin 4)
- MTCL2 (microtubule crosslinking factor 2)
- B4GALT7 (beta-1,4-galactosyltransferase 7)
- CLEC7A (C-type lectin domain containing 7A)
- ARHGAP32 (Rho GTPase activating protein 32)
- CLTB (clathrin light chain B)
- ST3GAL6 (ST3 beta-galactoside alpha-2,3-sialyltransferase 6)
- FOXJ1 (forkhead box J1)
- IER3 (immediate early response 3)
- CDK10 (cyclin dependent kinase 10)
- UBE2C (ubiquitin conjugating enzyme E2 C)
- ADRB2 (adrenoceptor beta 2)
- GHR (growth hormone receptor)
- BCL6 (BCL6 transcription repressor)
- ATP8B2 (ATPase phospholipid transporting 8B2)
- DMD (dystrophin)
- AKR1C1 (aldo-keto reductase family 1 member C1)
- RARB (retinoic acid receptor beta)
- CCDC59 (coiled-coil domain containing 59)
- OR10J1 (olfactory receptor family 10 subfamily J member 1)
- EIF4ENIF1 (eukaryotic translation initiation factor 4E nuclear import factor 1)
- AKAP13 (A-kinase anchoring protein 13)
- AGER (advanced glycosylation end-product specific receptor)
- AKAP6 (A-kinase anchoring protein 6)
- ASS1 (argininosuccinate synthase 1)
- KLK13 (kallikrein related peptidase 13)
- PMPCA (peptidase, mitochondrial processing subunit alpha)
- LILRB3 (leukocyte immunoglobulin like receptor B3)
- KIF18B (kinesin family member 18B)
- PRKACB (protein kinase cAMP-activated catalytic subunit beta)
- ERAL1 (Era like 12S mitochondrial rRNA chaperone 1)
- KCNK15 (potassium two pore domain channel subfamily K member 15)
- EPHX2 (epoxide hydrolase 2)
- DNAJC6 (DnaJ heat shock protein family (Hsp40) member C6)
- PNLIPRP2 (pancreatic lipase related protein 2 (gene/pseudogene))
- KIR3DL1 (killer cell immunoglobulin like receptor, three Ig domains and long cytoplasmic tail 1)
- CPNE6 (copine 6)
- ATP5MJ (ATP synthase membrane subunit j)
- TRIM13 (tripartite motif containing 13)
- COLEC11 (collectin subfamily member 11)

Down-regulated or lower (142):
- EML3 (EMAP like 3)
- CAPNS1 (calpain small subunit 1)
- JADE2 (jade family PHD finger 2)
- HGD (homogentisate 1,2-dioxygenase)
- ASB1 (ankyrin repeat and SOCS box containing 1)
- XPNPEP1 (X-prolyl aminopeptidase 1)
- SFI1 (SFI1 centrin binding protein)
- KAT6A (lysine acetyltransferase 6A)
- DSG2 (desmoglein 2)
- GJB1 (gap junction protein beta 1)
- MTERF3 (mitochondrial transcription termination factor 3)
- VAPB (VAMP associated protein B and C)
- BHMT (betaine--homocysteine S-methyltransferase)
- GUCA2B (guanylate cyclase activator 2B)
- TRIB3 (tribbles pseudokinase 3)
- DARS1 (aspartyl-tRNA synthetase 1)
- AASS (aminoadipate-semialdehyde synthase)
- GAS2 (growth arrest specific 2)
- CHRNG (cholinergic receptor nicotinic gamma subunit)
- CNTNAP2 (contactin associated protein 2)
- CLN3 (CLN3 lysosomal/endosomal transmembrane protein, battenin)
- AOC4P (amine oxidase copper containing 4, pseudogene)
- DENND1C (DENN domain containing 1C)
- HCRT (hypocretin neuropeptide precursor)
- FBXO9 (F-box protein 9)
- ERAP1 (endoplasmic reticulum aminopeptidase 1)
- CGGBP1 (CGG triplet repeat binding protein 1)
- HEMK1 (HemK methyltransferase 1, mitochondrial release factors N(5)-glutamine)
- DDX4 (DEAD-box helicase 4)
- CBFB (core-binding factor subunit beta)
- AMACR (alpha-methylacyl-CoA racemase)
- APLP2 (amyloid beta precursor like protein 2)
- CASP10 (caspase 10)
- ESR1 (estrogen receptor 1)
- SKIC2 (SKI2 subunit of superkiller complex)
- GAD1 (glutamate decarboxylase 1)
- SFN (stratifin)
- PSMF1 (proteasome inhibitor subunit 1)
- SQOR (sulfide quinone oxidoreductase)
- ANXA5 (annexin A5)
- B4GALT1 (beta-1,4-galactosyltransferase 1)
- CELF2 (CUGBP Elav-like family member 2)
- MAP2K5 (mitogen-activated protein kinase kinase 5)
- HOXA2 (homeobox A2)
- CIAO3 (cytosolic iron-sulfur assembly component 3)
- SYT5 (synaptotagmin 5)
- OSGIN1 (oxidative stress induced growth inhibitor 1)
- EVL (Enah/Vasp-like)
- ABCA5 (ATP binding cassette subfamily A member 5)
- MVB12B (multivesicular body subunit 12B)
- ANXA4 (annexin A4)
- GCLC (glutamate-cysteine ligase catalytic subunit)
- AGRP (agouti related neuropeptide)
- HTATSF1 (HIV-1 Tat specific factor 1)
- HLA-B (major histocompatibility complex, class I, B)
- ARG2 (arginase 2)
- CRIM1 (cysteine rich transmembrane BMP regulator 1)
- CYLD (CYLD lysine 63 deubiquitinase)
- DAXX (death domain associated protein)
- SORBS3 (sorbin and SH3 domain containing 3)
- FUT7 (fucosyltransferase 7)
- CALU (calumenin)
- AMPD2 (adenosine monophosphate deaminase 2)
- ARHGEF3 (Rho guanine nucleotide exchange factor 3)
- APOB (apolipoprotein B)
- ANKRD10 (ankyrin repeat domain 10)
- BHLHE40 (basic helix-loop-helix family member e40)
- PPP6C (protein phosphatase 6 catalytic subunit)
- LSM14A (LSM14A mRNA processing body assembly factor)
- FUBP1 (far upstream element binding protein 1)
- SPR (sepiapterin reductase)
- STUB1 (STIP1 homology and U-box containing protein 1)
- ADORA1 (adenosine A1 receptor)
- RPN1 (ribophorin I)
- ADAM23 (ADAM metallopeptidase domain 23)
- CD63 (CD63 molecule)
- FLJ42627 (uncharacterized LOC645644)
- CAPRIN1 (cell cycle associated protein 1)
- CYP46A1 (cytochrome P450 family 46 subfamily A member 1)
- CASKIN2 (CASK interacting protein 2)
- G3BP1 (G3BP stress granule assembly factor 1)
- ELAC1 (elaC ribonuclease Z 1)
- ATP6V0A1 (ATPase H+ transporting V0 subunit a1)
- MARS1 (methionyl-tRNA synthetase 1)
- ARHGAP25 (Rho GTPase activating protein 25)
- CUL9 (cullin 9)
- HEG1 (heart development protein with EGF like domains 1)
- CDK6 (cyclin dependent kinase 6)
- PHGDH (phosphoglycerate dehydrogenase)
- HDGFL3 (HDGF like 3)
- CD83 (CD83 molecule)
- DGKG (diacylglycerol kinase gamma)
- MYO10 (myosin X)
- IQGAP1 (IQ motif containing GTPase activating protein 1)
- ANKRD27 (ankyrin repeat domain 27)
- CRB1 (crumbs cell polarity complex component 1)
- CSTF2T (cleavage stimulation factor subunit 2 tau variant)
- DEGS1 (delta 4-desaturase, sphingolipid 1)
- KLHL21 (kelch like family member 21)
- CAB39 (calcium binding protein 39)
- TMCO1 (transmembrane and coiled-coil domains 1)
- B3GALNT1 (beta-1,3-N-acetylgalactosaminyltransferase 1 (Globoside blood group))
- CHTOP (chromatin target of PRMT1)
- DUS1L (dihydrouridine synthase 1 like)
- PSPH (phosphoserine phosphatase)
- NMT1 (N-myristoyltransferase 1)
- ADAM22 (ADAM metallopeptidase domain 22)
- KHDC4 (KH domain containing 4, pre-mRNA splicing factor)
- ADSL (adenylosuccinate lyase)
- NNT (nicotinamide nucleotide transhydrogenase)
- HADH (hydroxyacyl-CoA dehydrogenase)
- CHIC2 (cysteine rich hydrophobic domain 2)
- CX3CR1 (C-X3-C motif chemokine receptor 1)
- RABGAP1 (RAB GTPase activating protein 1)
- WASHC5 (WASH complex subunit 5)
- HIF1AN (hypoxia inducible factor 1 subunit alpha inhibitor)
- KIF14 (kinesin family member 14)
- GALNT7 (polypeptide N-acetylgalactosaminyltransferase 7)
- NUP93 (nucleoporin 93)
- CDKN1C (cyclin dependent kinase inhibitor 1C)
- PPP2R5B (protein phosphatase 2 regulatory subunit B'beta)
- SH3BP5 (SH3 domain binding protein 5)
- HLF (HLF transcription factor, PAR bZIP family member)
- DNAJA3 (DnaJ heat shock protein family (Hsp40) member A3)
- RHOV (ras homolog family member V)
- CSRP2 (cysteine and glycine rich protein 2)
- EGFR (epidermal growth factor receptor)
- GUCA1A (guanylate cyclase activator 1A)
- NUP62 (nucleoporin 62)
- ANGPTL2 (angiopoietin like 2)
- ACTB (actin beta)
- DMAC2L (distal membrane arm assembly component 2 like)
- ATG12 (autophagy related 12)
- S100A13 (S100 calcium binding protein A13)
- STAT5B (signal transducer and activator of transcription 5B)
- FLAD1 (flavin adenine dinucleotide synthetase 1)
- ASAH1 (N-acylsphingosine amidohydrolase 1)
- HROB (homologous recombination factor with OB-fold)
- LAX1 (lymphocyte transmembrane adaptor 1)
- CTRL (chymotrypsin like)
- PSMA7 (proteasome 20S subunit alpha 7)
- CKB (creatine kinase B)
